Gene set: Mestranol-250 mg/kg in CMC-Rat-Liver-3d
Species: Rattus norvegicus
Database: Enrichr library DrugMatrix
Set type: genes differentially expressed in rat or human cells and tissues after a compound
Resource: https://ntp.niehs.nih.gov/drugmatrix/

Up-regulated or higher (291):
Eef1b2, Bzw1, Cdo1, Tpsb2, Slc40a1, Btg2, Atf3, Adi1, Rpl23, Chka, Tmem41a, Gars1, Snw1, Serpina3n, Calm3, Mrps7, Cd14, Cyb5a, Reep6, Emc3, Lamp1, Tmed2, Rab11a, Nsa2, Ei24,
Cfl1, Cth, Akr1b15, C1qbp, Gjb1, Cpt2, Wbp2, Fmo5, Cops4, Fuca1, Perp, Slc5a1, Eif3g, Rps15, Adgre5, Cdkn2c, Klkb1, Babam2, Ipo4, Sec11a, Abcb11, Ugt2b15, Acadvl, Gdi2, Nfe2l2,
Slc27a2, Akr1c14, Akr1d1, Nme2, Rps3a, Plpp2, Srsf5, Plbd2, Eif2s1, Pemt, Nek6, Creg1, Rnf7, Cdc42, Slc25a3, Micos10, Adtrp, Rps19, Rps20, Atp5f1d, Ncln, Bri3, Acsm2, Gsta2, Mrfap1,
Lage3, Atp5po, Copb2, Cxcl1, Etf1, Glyatl2, Srsf11, Calm2, Acads, Txn1, Ywhah, Ranbp1, RGD1561181, Tsku, Tmed7, Dhrs1, Crym, Pnrc1, Rpl39, Rps17, Fah, Cyp2c22, Rpl12, Acsl4, Atp5pb,
Nnt, Nqo1, Rpsa, Enpp2, Mgst1, C10h5orf15, Trappc6a, Pfkfb1, Gstp1, Tcp1, Acadl, Npm1, Bckdhb, Cited4, Armc10, Pgam1, Vtn, S100a16, Rpl10, Lurap1l, Rps10, Hspe1, Gfm1, Use1, Rps11,
Lmcd1, Asgr2, Sult2a1, Ubqln1, Grpel1, Nr0b2, Pgrmc1, Psmb3, Prdx1, Tgm2, Hsd17b2, Dio1, Hmgn3, Rack1, Znrf1, Fem1b, Tagln2, Timm13, Atp5mc2, Slc25a20, Nsun2, Acaa1b, Ceacam1, Mrpl9, Pnpla2,
Akr1a1, Lyve1, Ldlr, Rps5, Orm1, Mgat1, Triobp, Pold4, Ugp2, Rps6, Plaat3, Rnf10, Insig2, Aifm1, Mvk, Arf5, Dnase1l3, Acox1, Gstt3, Herpud1, Hnrnpm, Cidea, Bsg, Nudt4, Pck1,
Pex11a, P4hb, Inmt, Nme1, Nob1, Isyna1, Tceal9, Chac1, Tpm4, Phb2, Psma6, Psma1, Naxd, Rpl10a, Nedd8, Akr7a3, Rab29, Auh, Mst1, Cstb, Rab5if, Lifr, Btf3, Rexo2, Anxa5,
Fkbp11, Ncl-ps1, Ssr3, Sds, Tnfrsf9, Prdx2, Enc1, Hprt1, RGD1563521, Laptm4b, Fkbp1a, Slc37a4, Mfn2, Camk1, Canx, Acta2, Cbs, RGD1564906, Psmb7, Apoa1, Itih3, Bpnt1, Mrpl17, RT1-Da, Rpl6,
Ube2b, Ugdh, Pcca, Cyp2f4, Crot, Ephx1, Cnn3, Net1, Srm, Suclg1, Cavin3, Vegfa, Cmpk1, S100g, Cept1, Ssr2, Ap2m1, Decr1, Dram2, Eif5, Pfdn1, Rarb, Echs1, Hadhb, Stradb,
Cyp2c6, Irak1, Nudt21, Ephx2, Rpl32, Vps29, Med25, Ndufb11, Clu, Gstm1, Smim7, UGT1A6, Sdf2l1, Mphosph8, Eif4a1, Prps1, Timcc, Psma2, Rps8, Zeb1, Mrps12, Selenow, Sec31a, Ccdc47, Plin3,
Rpl21, Sparc, Timm23, Osbpl9, Rheb, Fth1, Nipsnap1, Hao2, Nedd4, Acad8, Cycs, Mrps35, Tmed9, Ppm1a, Agt, Vdac2

Down-regulated or lower (309):
Msmo1, Rdh7, Agpat2, Mtarc2, Sert1, Ahcy, Cyp2a2, Amacr, Fetub, Asgr1, Prkd3, Ldhal1, Gabarap, C2, Etfb, Cdh17, Tmbim6, Sdf4, Hrg, Psme1, Mpc1, Wfdc2, Cp, Sephs2, Igfbp3,
Rida, Tprg1l, Avpr1a, Retsat, Atp5mc1, Smim14, Acaa2, Pecr, Ninj1, Apoe, Slc25a25, Cela1, Acsl1, Atp5mf, Fdft1, Sc5d, Ebp, C9, Tmem97, Bkgd, Mrpl11, Ndufs6, Pon2, Nherf1, Apcs,
Ang, Tst, As3mt, Ttc13, Carhsp1, Ccl6, Fmo1, Plpp3, Cyp7a1, Gc, Clta, Lrp1, Nlgn2, Acox2, Acss2, Dnajc3, Prodh1, Cyp51, Sar1b, Rdh16, Fbxo9, Cpq, Gucy1b2, C1s, Tmem256,
Adora3, Clp1, Stard10, Cdc50a, Popdc2, Fabp7, Urod, Alas2, Nt5e, Ctsc, Msrb1, Pdia5, Fasn, Os9, Hadh, Pxmp2, Csad, Gbe1, Sumo3, Lamtor4, Rbp1, Comt, Atp5f1a, Prph, C4bpb,
Ca3, Npc2, Alb, Acp2, Pc, Ehhadh, Psmb9, Nptn, Nfib, Zfp36l1, Sod1, Rcl1, Csrp1, Grhpr, Cxcl12, Mrpl15, G6pc1, Ppdpf, Gk, Lcat, Timm10, Sult1a1, Sdc2, Pon1, Papss2,
Yipf1, Glul, Chst10, Optn, Acat1, Kmo, Adh1c, Hmga2, Sult1e1, Baat, Pgrmc2, Khk, RGD1309362, F5, Zfhx4, Rdh11, Scp2, Apoa2, Depp1, Ppp1r3c, Alad, Gsta3, Hacl1, Hspa5, Tsc22d1,
Apoc1, Upb1, LOC685548, C4bpa, Gamt, Cpb2, Macroh2a1, Dpys, Pah, C3, Mrpl16, Pdlim1, Pnp, Dhrs3, Plg, Fabp1, Adhfe1, Tspan31, Fcna, Fads2, Chdh, Ddc, Nsdhl, Psmb4, Oaf,
Cmbl, Rarres2, Fads1, Hibadh, Acly, Hsd17b10, Anapc11, Isca2, Gldc, Cyp1a2, Oas1k, Cd302, Fbp1, Tpt1, Ftcd, Manf, SULT1C1, RGD1565157, Rbis, Ran, Serpind1, Smpdl3a, Abat, Pbld1, Slc22a1,
Mif, F10, Uqcc2, Fgb, Aldh3a2, Cfi, Aldh6a1, Hsd17b6, Shmt2, Pklr, Cyp3a23-3a1, Mat1a, Shfl, Ttn, Serpina10, Uqcrh, Urah, Id2, Sts, Ifngr1, Prodh2, Selenop, Dgat2, Chpt1, Icam1,
Tubb4b, Smagp, C1qa, Idi1, Amfr, Il33, Cyp2e1, Rnls, Pmvk, RGD1565889, Pabir1, Cyp4f6, Vkorc1, Esd, Atp5mc3, Ldha, Smpd1, Banf1, Slc10a1, Srd5a1, Rnase4, Notch2, Hp, Itih4, Tmem150a,
Lipc, Gnmt, Cyp2c11, Mgat4b, Cideb, Aadat, Egfr, Echdc1, Tat, Map2k5, Serpina3c, Kank1, Tbca, Glod5, G0s2, Aasdhppt, Ube2l6, Serping1, Spp2, Ppif, Mvd, Tmem135, Adsl, Pts, Eef2,
Aspg, Alcam, Ces1c, Serp1, Stat2, HSD3B, Sqor, Azgp1, Lypla1, C13h1orf115, Mpnd, Ndufv2, Gys2, Nrep, Acadm, Tacr1, St3gal6, Gls2, Acsl5, Serpina3m, Sdhb, Kctd6, Mrpl27, Pacc1, Echdc2,
Cyp3a18, Rnaset2, Ppp4r3a, Adipor2, Mtarc1, Ethe1, Tmem14c, Stac3, C1qb
